BRD-K42526449
Homo sapiens, Harmonizome dataset LINCS L1000 CMAP Chemical Perturbation Consensus Signatures

Set type: small molecule perturbation
Association: gene-small molecule associations by differential expression of gene following small molecule perturbation
Measurement: gene expression by L1000 assay

Increased expression (295):
SERTAD3, H2BC3, FKBP15, APOBEC1, SCCPDH, PNRC1, ETFA, KMO, NR1H3, SLC25A38, RNF185, ABCD2, GLA, KIAA0408, IFNA16, FOXN2, ACVR2B-AS1, HILPDA, GABRA6, ZNF235, IFNA14, HJURP, SEC61G, KLF8, WRNIP1,
RNF19B, NIPSNAP3B, RAD51AP1, ZNF345, KCNA4, BTG1, H2AZ1, BMX, PIK3R3, LRCH1, KRTAP4-7, ZNF529, GPR85, ADRM1, TMEM144, THUMPD1, NDUFB2, COMMD9, GPR19, STARD13, MDM4, CCDC30, MAGEA12, CXCL11, NDUFB3,
SCGN, ITPR1, BSN, CBLN1, HNRNPA1, BRD2, LONRF3, SLC2A3, LINC00339, CCL2, DNM3, WASHC3, THSD7A, ATP5PD, SMIM2, ACE2, IDI2-AS1, PPFIA2, GRM6, CACNB2, RELN, APAF1, FAM114A1, PCLO, WDR45B,
MSTN, HAO2, ATP5MC2, LOC100130331, AAK1, MSRA, FBXL14, DDX3X, ATG7, TPI1, LRRC37A4P, OLAH, ANKRD34C, UQCRH, TAAR2, SLCO1C1, TMPO, STK25, PEF1, SNAP91, CENPM, CYLC1, HMGXB3, BTBD8, COL15A1,
MC2R, TRIM9, JAKMIP2, CXCL10, SNRPF, BTN1A1, PSMD8, PTEN, DPY19L2P2, PIN4, H2BC14, ZNF675, FAM13A, CDH12, NAP1L2, POU4F2, HECW1, KCNMB4, PDHX, ALG13, IFNA6, GABRD, MYRIP, MC5R, AKR1A1,
KIAA1549L, FAR2, RSRC2, NAIP, PCDHA2, EOLA2-DT, IL33, GOLGA6A, CNOT2, SLC30A1, CNKSR2, ATG10, DNAJC28, ZNF263, OR2B2, NEDD8, MYEF2, SCIN, GABRA1, TIAM2, UFD1, RPA3, ELOB, CD68, ADAMTS6,
PCDHGB5, LINS1, TAS2R16, CALU, NAP1L1, UQCR10, TRPM3, GHITM, NDUFA1, TCEAL9, ANKRD55, TRIB3, UQCRC2, MGAT4C, BEX1, ABCB1, CCL20, GIGYF2, ATP5ME, ASB7, CCR5, POLR2C, PSMA5, MAP3K7CL, LINC00474,
MAGEA10, IKBKE, ACOX2, A2M, OR2W1, GNRHR, RBX1, EIF3K, CCR2, ATP5F1C, PUM1, DR1, DGKE, MAGEA8, CTSA, CCL8, CCRL2, EYA3, CXCR6, BDH1, ATP5MF, RASA4, PCBP2, CEP97, PDCD1LG2,
ZNF394, NEU3, NECAP1, P2RY14, SLC12A2, PFN1, SLC5A4, ZNF207, MRPL40, KCNAB1, OR2B6, ATP5MG, ABCC9, PMFBP1, TAS2R14, VPS53, GABRG2, ZNF695, TXNRD1, IFNA4, VEZT, TRIM48, EIF4EBP1, CRTAM, MPL,
ATP6V1E1, LRIF1, RARS1, TAS2R8, GCHFR, NOP10, ZMYM5, GRM1, TXNL4B, PDCD5, MTMR8, POLR1HASP, KCNK12, PLIN2, M6PR, BAIAP2L2, ALDH2, HAUS5, SLC4A1AP, RSL1D1, AGTR2, OAS1, TPX2, NDUFA9, BMP2K,
CC2D2B, CALML4, PDHB, ARPP21, NUP85, STYK1, RHOB, SLC5A12, FAM120C, SSX7, XKR8, GRM3, DSCR4, PDCD6, CAMK2N1, KIF1A, SLC30A3, ATP1B2, ZNF484, F2RL2, ZMYND8, SLC44A1, GAGE1, CTAGE1, ALKBH1,
KLHL3, NOX3, MTMR14, PHOX2A, RIC3, ATP6V1B2, IFT20, BBIP1, CLCN5, SV2B, MPHOSPH6, ADAMTS12, LAIR1, MAGEA3, DNPEP, GULP1, GDI2, GRIN2C, OR12D3, PRPSAP2

Decreased expression (332):
AQP6, TPSD1, FNDC8, USP20, HROB, ZNF606, KCNQ4, EEF1AKMT2, KLK11, DHX34, CC2D1A, LCN1, TMSB10, RPS6KB2, PPIA, TSSK1B, UBOX5, AVP, POU3F4, OXCT2, PPP1R26, EXTL3, ERMP1, SKIC2, CD19,
TP73, TNFRSF13B, IL36A, PIWIL2, OXT, CCDC70, ADGRB1, KLK10, ITGB7, MROH7, TGM1, CDC14B, DNAH17, AQP5, SCNN1B, STK11, PTGES, GJA8, ZBTB7B, ANPEP, TRPV4, MTOR, MXRA7, SPRR3, MAL,
UNC93B1, HEATR6, ALX3, FGF6, FGF18, RPIA, MGAT3, WNT6, SLC16A5, EPN1, GRHL2, ERCC2, PRRG2, PHKG1, NKX3-1, GATA1, DPYSL3, STARD7, CR2, RGS14, PPIL6, SPEF1, ADRB1, PANK2, ALPP,
CD22, PITX3, WDR41, MTERF3, RPL30, SMCO4, FRS3, ZNF787, PDE9A, STK3, PTDSS1, MUC6, BCAS3, ILRUN, GPR135, MACROH2A2, LRP3, DRC11, RPL23A, SMARCA4, S1PR2, ST3GAL4, BCAT2, STX11, TRIP6,
GRK1, TOP6BL, MPPED1, TATDN2, DNASE1L2, CLPB, CATSPERG, SPOUT1, TSC22D4, UPK1B, MPZL2, ITGB2, ASAP3, HOXD10, CFAP46, OVOL2, PRKACA, ATP11B, ANGPTL8, CCDC33, TRPC2, RRP1B, KPNA3, GLI3, NKX6-1,
CIZ1, PMAIP1, TBKBP1, PBX2P1, FGR, FUT2, PRRX2, SMAD6, ATMIN, PWP2, ALDH3A1, PDIA2, TRAK2, CCN5, GIPR, PDCD2, TRAPPC9, SLC19A4P, ABCF2, CACFD1, PEX6, NOX5, CYP4F12, RAB11B, AFDN-DT,
ANKRD53, KRT5, NXN, C9orf78, COLGALT1, WNT4, LFNG, ZNF358, MYH13, RHOBTB3, CENPB, IL10RB, GNAT1, STEAP1B, TMPRSS2, ASIC4, KCTD17, EGFR, KCNH4, IFNW1, F2, MAP3K4, ZBTB32, AGPAT2, CCDC134,
ASAP2, FUT1, SLC1A5, HCN2, FANCE, FAM107A, SOX21, MTMR1, GRK6, POLD2, ZDHHC13, KLK14, DNAH3, JMJD7, CLDN9, HAS2, SLC22A17, HGFAC, PSKH1, HLCS, RPS2, HSPB8, FAM53B, EMX1, USP39,
ANKRD2, RHOG, TBP, MTDH, KRT13, PYY2, ATP6V1B1, CD1D, EML2, REC8, OPLAH, FAM168B, SLC13A4, COLQ, DNASE1, KLK2, PRSS50, OR1A2, SCARB1, BCL7B, NSMF, ADH7, KCNE2, GSDMD, ZNRF4,
TSNAXIP1, S100A2, PAX1, FMO3, APOC3, MYRF, SPANXD, RARG, RPS23, HSDL2, DCPS, NCOA2, PMPCA, SLC6A11, DENND2B, MDC1, ADH1C, PDXK, GAST, APC2, CLUH, PHF10, SLC12A9, TUSC2, FAT2,
ARL4D, SLC48A1, FMNL1, ARTN, KDM2A, WNT7A, PDHA2, RHCG, SERPINB13, FOXO1, TTC4, TMEM121, A4GALT, RECQL5, PNMA3, NAP1L4, WWC2, SOX2, WWTR1, TAF6L, KCNK15, FBXW2, STX10, ASB6, POU6F2,
FAAP100, P2RY2, FCER2, PACS2, ARFRP1, ZMYND10, PARP3, ZFP36L1, PAK2, ADCY8, TSKS, CPTP, NFIC, CHST2, ADAMTSL2, HCP5, LYPD1, TRO, NPAS1, AANAT, NAAA, TIMCC, ABCF3, SPTBN2, DKKL1,
RUNX3, PNPLA6, PI3, PNOC, CYP2E1, PPP4R1, SUPT20H, NTN1, GPR173, DENND1C, MALL, NFKBIL1, RAB11FIP1, DLX4, NDST2, FRAS1, PRPF31, SPRR2B, FEZ1, DZANK1, CLOCK, MSLN, PTGES2, TICAM1, LINC03124,
THAP12, PLXNB1, MED22, WWOX, LUZP1, OBSCN, MAPRE3
